# labetalol

Organism: Homo sapiens
Source: DSigDB
Evidence: expression signature from Connectivity Map microarrays

Down in HL60 cells (1):
NUP98

Up in HL60 cells (22):
ARG1, CD69, CXCL8, HCAR3, IFI6, LINC00273, MT1E, MT1F, MT1G, MT1H, MT1HL1, MT1M, MT1P3, MT1X, MT2A, PLIN2, RGS1, S100A12, SGK1, SLC2A3, SPP1, TMEM45A

Down in MCF7 cells (3):
GUSBP3 GUSBP9 LOC100653061

Down in PC3 cells (2):
- MED18 (mediator complex subunit 18)
- ZNF652 (zinc finger protein 652)

Up in PC3 cells (7):
ABO, DMP1, MT1F, MT1M, MT1X, SLC30A1, SSX1
